# BRD-K34363599_-666_A375_6.0_h_10.0_um

Organism: Homo sapiens
Source: Harmonizome dataset LINCS L1000 CMAP Signatures of Differentially Expressed Genes for Small Molecules
Set type: small molecule perturbation
Association: gene-small molecule associations by differential expression of gene following small molecule perturbation
Measurement: gene expression by L1000 assay

Increased expression (145):
1060P11.3, AARS1, ARHGEF2, ASNS, ATF3, ATF4, BIRC3, BTG1, BTG2, CA2, CARS1, CCL2, CCL20, CCN1, CCN2, CCNL1, CD55, CDC42BPA, CEBPG, CEMIP, CHAC1, CHI3L1, CHIC2, CLC, COL9A2,
CTH, CXCL1, CXCL2, CXCL8, DDAH1, DDIT3, DDIT4, DUSP1, DUSP5, EGR1, EGR3, ETS1, FHL2, FOSB, GADD45A, GADD45B, GARS1, GATA6, GDF15, GEM, GOT1, GUSBP11, H1-0, H1-2, H2AC6,
H2BC12, H2BC12L, H2BC4, H2BC5, H2BC9, HBEGF, HERPUD1, HES1, HMOX1, HSPA6, ICAM1, IER2, IER3, IFRD1, IGFBP3, IGHD, IGHM, IGL, IGLJ3, IGLL3P, IGLV3-19, INHBE, ISG20, JAG1, JCHAIN,
JUN, JUNB, KDM6B, KLF4, KRT23, LAMB3, LGALS4, LGR5, LIF, MAFF, MAP1LC3B, MARS1, MCL1, MMP9, MPO, MYC, NFIL3, NFKBIA, NR4A1, NR4A3, NT5E, NUPR1, ODC1, PCK2, PDGFA,
PDGFRA, PEG10, PELI1, PHGDH, PMAIP1, POU2AF1, PPP1R15A, PSAT1, PTP4A1, RELB, RGS16, RUBCNL, S100P, SARS1, SAT1, SHMT2, SLC2A6, SLC30A1, SLC35F2, SLC38A1, SLC38A2, SLC7A11, SNHG32, SOX9, SPIB,
SPINK1, SPRY1, SQSTM1, STC2, TCL1A, TNFAIP3, TNFRSF12A, TRIB1, TRIB3, TSC22D3, TUFT1, TXNL4B, TXNRD1, VEGFA, WARS1, XBP1, XIST, YARS1, ZC3H12A, ZFP36

Decreased expression (50):
EIF1AY OLFM1 ANPEP UCHL1 IMPA2 HSPA8 NETO2 HOXA5 SYT1 NRN1 KANK1 RETREG1 CAV2 NT5DC2 ADCY9 MDFIC SERPINB3 FGFR3 COL4A2 TBC1D4 NQO2 DDX3Y RPS4Y1 COL4A1 DCLK1
HS3ST1 EDNRB CALM1 KRT6A CHL1 NME4 SPRR1A GALNT11 SRPX PACSIN3 LEPR LMNB2 BNIP3 SPARC LBR ICMT BACE2 TBC1D16 MAFB ITFG1 KRT13 LAPTM4B SLC22A5 B3GNT1 MTCL1
